Organism: Homo sapiens
Source: Enrichr library LINCS L1000 Chem Pert
Set type: genes differentially expressed after treatment with a drug or compound
Resource: https://clue.io/

Up-regulated or higher (22):
- ADAMTS5 (ADAM metallopeptidase with thrombospondin type 1 motif 5)
- ATXN7L1 (ataxin 7 like 1)
- BARX2 (BARX homeobox 2)
- C1orf56 (chromosome 1 open reading frame 56)
- CASP10 (caspase 10)
- CCL17 (C-C motif chemokine ligand 17)
- CHST5 (carbohydrate sulfotransferase 5)
- CNTN1 (contactin 1)
- EPN2 (epsin 2)
- FERMT2 (FERM domain containing kindlin 2)
- FRS3 (fibroblast growth factor receptor substrate 3)
- GDI2 (GDP dissociation inhibitor 2)
- HNRNPH2 (heterogeneous nuclear ribonucleoprotein H2)
- IFNA2 (interferon alpha 2)
- KAZN (kazrin, periplakin interacting protein)
- KBTBD11 (kelch repeat and BTB domain containing 11)
- MVB12B (multivesicular body subunit 12B)
- POLD4 (DNA polymerase delta 4, accessory subunit)
- PRKAG2 (protein kinase AMP-activated non-catalytic subunit gamma 2)
- RPA2 (replication protein A2)
- SNCA (synuclein alpha)
- YME1L1 (YME1 like 1 ATPase)

Down-regulated or lower (8):
- ALPK1 (alpha kinase 1)
- ALX3 (ALX homeobox 3)
- AP1M2 (adaptor related protein complex 1 subunit mu 2)
- BBS4 (Bardet-Biedl syndrome 4)
- ERAL1 (Era like 12S mitochondrial rRNA chaperone 1)
- FKBP14 (FKBP prolyl isomerase 14)
- IL16 (interleukin 16)
- NTRK2 (neurotrophic receptor tyrosine kinase 2)

Set: CPC001 PC3 24H-cyclosporin a-10.0
